# VARS2

Organism: Homo sapiens
Source: CM4AI KOLF21J CRISPRi Gene Perturbation Atlas, Harmonizome

Up-regulated genes (288):
ABCB11, ABCG4, ACADL, ACCS, ACER1, ACSM5, ADAM29, AGAP2, AKAP8L, AKR1D1, ANGPT4, ANXA8, AOC1, APOB, APOD, AQP4, ARHGAP36, ASGR2, ATL3, ATOH7, AXDND1, AZGP1, BAAT, BANF2, BPIFC,
BTBD19, BTC, BTLA, BTNL8, C10orf67, C17orf114, C20orf204, C2CD4B, C2orf72, C6, CA2, CARD18, CBX8, CCL25, CCNI2, CD200R1L, CD34, CDC23, CDH17, CDHR4, CES4A, CHAD, CHRD, CIMIP6, CLCNKA,
CLEC19A, CLNS1A, COG5, COL19A1, COX19, CPA2, CRB1, CREB1, CREB3L3, CREBRF, CSRP3, CYP20A1, CYP3A4, CYP4V2, DCAF10, DGCR6, DKK1, DMBX1, DMP1, DNAI7, DNAJC16, DUSP8, DYNAP, EIF2S2, ERP29,
ESRP1, FAM163A, FAM209B, FAM20A, FAM246C, FATE1, FBXO40, FCRL5, FIBIN, FKBP6, FLI1, FMO2, FPR2, FZD5, GAL3ST2, GALNT15, GALNT9, GALNTL5, GARS1, GASK1A, GDF7, GFRA3, GFRAL, GH1, GJA9,
GJB5, GMDS, GOLGA6B, GOLPH3, GPR149, GPR21, GPR22, GPR26, GPR83, H3-7, HCRT, HDGFL1, HECTD2, HLX, HOXD3, HSD11B1, HTR3C, HTRA4, IFIT1B, IFITM10, IL22RA1, IL26, IL36R, IL6, IMPA1,
IMPG1, IRF8, ISL1, ISLR, ITPA, ITPKA, KCNC2, KCNIP3, KLF2, KLHL34, KLHL6, LDB2, LORICRIN, LRRC3C, LRRC43, LRRC72, LRRD1, LRRN4CL, LSM3, LY86, MAEL, MAGIX, MAMLD1, MAS1, MECP2,
MGST1, MLEC, MROH1, MS4A12, MS4A6E, MSX1, MSX2, MUSK, MYBPC3, NDUFS8, NENF, NHLRC3, NLRP10, NPIPB11, NR1I3, NTRK1, NTSR2, NUDT18, NUP210, NUTM2D, OCSTAMP, OLFML1, OLIG2, OR10AG1, OR2A12,
OR5P3, OR8J1, OR9Q1, OTP, PAGE4, PANK2, PATE4, PDE7B, PDZRN4, PGAP1, PGM2L1, PGR, PHLDB1, PITX2, PLN, PODNL1, PORCN, POSTN, POU2AF2, POU4F1, PRKCI, PRR35, PRRX1, PSMB2, PTPRU,
PUDP, R3HDM4, RAB3GAP1, RABEPK, REELD1, RHCG, RIN2, RNASE9, RNASEH2B, RNF180, RPAIN, RPL10, RPL11, RPL8, RPS14, RPS15, RPS16, RPS18, RPS27, RPS5, RPS6KC1, RSPH1, RWDD2A, RYR3, S100A5,
S100P, SAMD15, SERPIND1, SF3B3, SH2D1A, SHE, SIDT1, SLC24A5, SLC26A2, SLC30A3, SLC49A3, SLC4A9, SLX1B, SMIM45, SNX32, SPEF1, SPI1, SPMIP9, SPNS2, SSTR5, STARD6, TAAR1, TAC1, TAF9B, TBCA,
TBCC, TBL1X, TESPA1, THTPA, TMEM151A, TMEM161A, TMEM196, TMPRSS3, TOMM20L, TP53INP2, TPPP2, TRIM15, TRIM7, TRIM77, TTLL2, TUBA1A, TUT7, UBE2U, UBFD1, UBXN10, UGCG, UPK3A, USH1G, UTP23, VPREB3,
VPS52, WDR35, WNK4, WNT7B, WWTR1, XCL1, YRDC, ZBED6, ZNF248, ZNF492, ZNF667, ZNF705D, ZSCAN26
